Organism: Homo sapiens
Source: Enrichr library LINCS L1000 Chem Pert
Set type: genes differentially expressed after treatment with a drug or compound
Resource: https://clue.io/

Up-regulated or higher (40):
- AKAP13 (A-kinase anchoring protein 13)
- INTS9 (integrator complex subunit 9)
- CAST (calpastatin)
- TBC1D1 (TBC1 domain family member 1)
- EPM2A (EPM2A glucan phosphatase, laforin)
- NPHP4 (nephrocystin 4)
- FOXF1 (forkhead box F1)
- ADGRG1 (adhesion G protein-coupled receptor G1)
- CEP76 (centrosomal protein 76)
- DPF2 (double PHD fingers 2)
- PRPF18 (pre-mRNA processing factor 18)
- KAT7 (lysine acetyltransferase 7)
- ATMIN (ATM interactor)
- PRY (PTPN13 like Y-linked)
- INF2 (inverted formin 2)
- HAX1 (HCLS1 associated protein X-1)
- HTR3A (5-hydroxytryptamine receptor 3A)
- CYBB (cytochrome b-245 beta chain)
- MTF2 (metal response element binding transcription factor 2)
- ABCC6 (ATP binding cassette subfamily C member 6)
- CRYGC (crystallin gamma C)
- IGF1R (insulin like growth factor 1 receptor)
- NPEPL1 (aminopeptidase like 1)
- ATN1 (atrophin 1)
- CTSE (cathepsin E)
- IMPDH1 (inosine monophosphate dehydrogenase 1)
- OGT (O-linked N-acetylglucosamine (GlcNAc) transferase)
- ABCC8 (ATP binding cassette subfamily C member 8)
- ATP11B (ATPase phospholipid transporting 11B (putative))
- CCDC87 (coiled-coil domain containing 87)
- KLHL21 (kelch like family member 21)
- ASRGL1 (asparaginase and isoaspartyl peptidase 1)
- IMPG1 (interphotoreceptor matrix proteoglycan 1)
- KHDRBS3 (KH RNA binding domain containing, signal transduction associated 3)
- ABR (ABR activator of RhoGEF and GTPase)
- CCDC144A (coiled-coil domain containing 144A)
- DYNC1LI2 (dynein cytoplasmic 1 light intermediate chain 2)
- ITGA2 (integrin subunit alpha 2)
- TDRD3 (tudor domain containing 3)
- IFT122 (intraflagellar transport 122)

Down-regulated or lower (25):
- ABCF2 (ATP binding cassette subfamily F member 2)
- ABCF3 (ATP binding cassette subfamily F member 3)
- ACAA2 (acetyl-CoA acyltransferase 2)
- ACSBG1 (acyl-CoA synthetase bubblegum family member 1)
- ADRB1 (adrenoceptor beta 1)
- ADRB3 (adrenoceptor beta 3)
- ANXA11 (annexin A11)
- APOE (apolipoprotein E)
- BAX (BCL2 associated X, apoptosis regulator)
- BCL7A (BAF chromatin remodeling complex subunit BCL7A)
- CACNB1 (calcium voltage-gated channel auxiliary subunit beta 1)
- CD3E (CD3 epsilon subunit of T-cell receptor complex)
- CD86 (CD86 molecule)
- CDC14A (cell division cycle 14A)
- CEACAM1 (CEA cell adhesion molecule 1)
- CIB2 (calcium and integrin binding family member 2)
- DNPH1 (2'-deoxynucleoside 5'-phosphate N-hydrolase 1)
- GM2A (ganglioside GM2 activator)
- KNOP1 (lysine rich nucleolar protein 1)
- MYDGF (myeloid derived growth factor)
- OLFML2B (olfactomedin like 2B)
- SEC22B (SEC22 homolog B, vesicle trafficking protein)
- SGSH (N-sulfoglucosamine sulfohydrolase)
- WASF3 (WASP family member 3)
- WDR26 (WD repeat domain 26)

Gene list: CPC005 A375 24H-am 281-10.0
